Organism: Homo sapiens
Source: Enrichr library LINCS L1000 Chem Pert
Set type: genes differentially expressed after treatment with a drug or compound
Resource: https://clue.io/

Up-regulated or higher (125):
DYRK1B, DNPEP, HSPH1, LMO4, C2CD3, FIS1, DDX52, XK, ACAA2, PNOC, LIMCH1, FAM53B, STUM, TJP1, CASKIN2, EPHA3, CDO1, MELK, PRKAR1A, NPY, RFC5, CCT6A, COQ8A, FAS, ERBB3,
CLEC16A, ANP32A, FAM182B, BEST2, DHRS12, ABCC8, BNIP3, CTAGE11P, CRH, HSPA13, MAGEB2, API5, CCR3, FAM234B, PTPRC, NRSN2, CEBPD, CCDC144A, PPP1R9A, APOE, ANK1, HNF4A, HOXB8, DNMT3L, COL19A1,
EIF4G3, CD93, TNFAIP8, FERMT2, DPM2, EGFR, ABCF2, ISL1, EN2, COPZ1, GNAQ, NARS1, CALCRL, DLGAP4, PLS1, ITGA8, DST, GNAI3, ICAM2, TBC1D9, ADCYAP1, CDKN2A, EPS8L1, CAMK2B, NRTN,
LAX1, ADRA1A, GADD45A, TLR5, CADM4, WASHC3, LOC100508797, ASIP, IL16, BNC2, FRS2, CEACAM5, ALMS1, RAB3GAP2, NFIB, SLC2A6, SYNGR3, MAP4K5, IL1R2, EPCAM, ZNF451, AGL, BABAM2, APIP, NABP1,
LHX3, OTUB1, RASA1, GHR, CDC14B, ELP4, ALAS1, BMP7, HOXD1, DUOX2, AOC3, IGHM, DMTN, CDC40, CCNA2, CA5BP1, EMG1, ACTN2, CD8B, PPP1R3D, CRIM1, CFH, ZNF862, CAMSAP1, ADAM17

Down-regulated or lower (160):
ACTR2, DIP2C, GABPA, LINC01558, TUBB6, ELF4, APEH, HGF, ZMYM2, CEP43, CPA4, MOG, ARHGAP25, ENO2, NAV2, UBE3C, DDR1, PRDX6, JADE2, DUSP4, GART, CRLF2, DENND3, VPS72, DDX6,
ARID5A, ASGR1, DVL2, AKT1, CD47, CLCA1, BSPRY, ARL4A, OXCT1, ATAD3A, EPB41L4B, FERMT2, BRD3OS, GLOD4, ALDH4A1, FTSJ1, MYL9, CYP2W1, GPR161, EIF2AK1, ITGB5, FGFR2, HILPDA, IMPDH1, GORASP2,
RIGI, NRG1, IHH, EIF1, LSR, LINC00652, NOSIP, TRAPPC6A, ADRB2, EFCAB14, EPRS1, CES2, FN1, RBM48, CALML5, GABRP, SLC25A46, DPP6, HGFAC, CDC14A, STXBP1, WNT6, GAPDH, CASP2, AASDHPPT,
ASB9, CLIC3, PCLAF, HROB, HLA-DPA1, SPTAN1, ICA1, EHBP1, NIBAN1, C6, ELAVL2, FHL1, GK, UBE3B, C9, CROCC, EDA, AP2S1, RLBP1, TRIB1, CDC42EP2, AK4, DAXX, KIAA0485, CTAG2,
AGER, UBE2L6, RBM6, BTN3A1, CENPC, RFX5, ACSL5, DEGS1, AIF1, AKR1C1, ATRX, CSH1, DHTKD1, SNCA, CDK13, ACTR5, KLF3-AS1, ATP4B, BAZ2A, CYP1A1, DSG2, GPATCH3, URI1, CDV3, DLK2,
APAF1, CDHR5, DMAC2L, AVPI1, SHB, GRM4, GTF2A2, THAP11, DCP1A, AMH, RBM15B, YJU2, GABRQ, FPGT, HFE, BATF, CD84, ASMT, STAT5B, HEG1, EXTL3, ADCY2, ATP2A3, BECN1, BCR,
CDKN2D, EML3, CSTF1, HNRNPH2, LYRM1, CTTN, CYP2A7P1, CHIC2, SMNDC1, ANXA2P3

Gene list: CPC006 VCAP 24H-hdac6 inhibitor isox-10.0
